Gene list: Folic acid_RKO
Species: Homo sapiens
Database: Harmonizome dataset Tahoe Therapeutics Tahoe 100M Perturbation Atlas
Description: Folic acid perturbation in RKO cell line (Tahoe Therapeutics)
Set type: drug perturbation
Association: gene-drug perturbation associations by differential expression of gene following drug perturbation
Measurement: gene expression by RNA-seq

Increased expression (100):
- SMURF2 (SMAD specific E3 ubiquitin protein ligase 2)
- FLNB (filamin B)
- IMMP2L (inner mitochondrial membrane peptidase subunit 2)
- ZEB1 (zinc finger E-box binding homeobox 1)
- MCL1 (MCL1 apoptosis regulator, BCL2 family member)
- ELL2 (elongation factor for RNA polymerase II 2)
- EXT1 (exostosin glycosyltransferase 1)
- PHC2 (polyhomeotic homolog 2)
- ARHGAP22 (Rho GTPase activating protein 22)
- MAPKAP1 (MAPK associated protein 1)
- EFNB2 (ephrin B2)
- JMJD1C (jumonji domain containing 1C)
- UAP1 (UDP-N-acetylglucosamine pyrophosphorylase 1)
- C2CD2 (C2 calcium dependent domain containing 2)
- CREB5 (cAMP responsive element binding protein 5)
- CACNA2D1 (calcium voltage-gated channel auxiliary subunit alpha2delta 1)
- SGMS2 (sphingomyelin synthase 2)
- IARS1 (isoleucyl-tRNA synthetase 1)
- ASPH (aspartate beta-hydroxylase)
- ASAP1 (ArfGAP with SH3 domain, ankyrin repeat and PH domain 1)
- SHANK1 (SH3 and multiple ankyrin repeat domains 1)
- PALM2AKAP2 (PALM2 and AKAP2 fusion)
- AGO2 (argonaute RISC catalytic component 2)
- PTBP2 (polypyrimidine tract binding protein 2)
- ANTXR2 (ANTXR cell adhesion molecule 2)
- MYH9 (myosin heavy chain 9)
- RB1CC1 (RB1 inducible coiled-coil 1)
- PSME4 (proteasome activator subunit 4)
- PHLDA1 (pleckstrin homology like domain family A member 1)
- POTEF (POTE ankyrin domain family member F)
- TXNRD1 (thioredoxin reductase 1)
- CAPRIN2 (caprin family member 2)
- AKAP12 (A-kinase anchoring protein 12)
- RASA2 (RAS p21 protein activator 2)
- TMEM156 (transmembrane protein 156)
- CHIC2 (cysteine rich hydrophobic domain 2)
- ZBTB38 (zinc finger and BTB domain containing 38)
- TFPI (tissue factor pathway inhibitor)
- ANK2 (ankyrin 2)
- DST (dystonin)
- CCDC91 (coiled-coil domain containing 91)
- RPL3 (ribosomal protein L3)
- SPTAN1 (spectrin alpha, non-erythrocytic 1)
- PRKDC (protein kinase, DNA-activated, catalytic subunit)
- AXL (AXL receptor tyrosine kinase)
- FOSL1 (FOS like 1, AP-1 transcription factor subunit)
- PKM (pyruvate kinase M1/2)
- IGF2BP3 (insulin like growth factor 2 mRNA binding protein 3)
- ETS1 (ETS proto-oncogene 1, transcription factor)
- JUN (Jun proto-oncogene, AP-1 transcription factor subunit)
- UPP1 (uridine phosphorylase 1)
- ECPAS (Ecm29 proteasome adaptor and scaffold)
- MAST4 (microtubule associated serine/threonine kinase family member 4)
- CRIM1 (cysteine rich transmembrane BMP regulator 1)
- STARD13 (StAR related lipid transfer domain containing 13)
- RTN4 (reticulon 4)
- FEZ2 (fasciculation and elongation protein zeta 2)
- EEF1A1 (eukaryotic translation elongation factor 1 alpha 1)
- GALNT6 (polypeptide N-acetylgalactosaminyltransferase 6)
- GSE1 (Gse1 coiled-coil protein)
- IGF2BP2 (insulin like growth factor 2 mRNA binding protein 2)
- EFL1 (elongation factor like GTPase 1)
- CCNY (cyclin Y)
- AOPEP (aminopeptidase O (putative))
- STC1 (stanniocalcin 1)
- SPRED2 (sprouty related EVH1 domain containing 2)
- ADTRP (androgen dependent TFPI regulating protein)
- FRMD4A (FERM domain containing 4A)
- MYC (MYC proto-oncogene, bHLH transcription factor)
- CORO1C (coronin 1C)
- EXOC4 (exocyst complex component 4)
- ADGRA3 (adhesion G protein-coupled receptor A3)
- CTNNA1 (catenin alpha 1)
- FUBP3 (far upstream element binding protein 3)
- MAP4K5 (mitogen-activated protein kinase kinase kinase kinase 5)
- ENTPD7 (ectonucleoside triphosphate diphosphohydrolase 7)
- CTTNBP2NL (CTTNBP2 N-terminal like)
- MDN1 (midasin AAA ATPase 1)
- DOCK5 (dedicator of cytokinesis 5)
- PBX3 (PBX homeobox 3)
- MYCBP2 (MYC binding protein 2)
- GATAD2B (GATA zinc finger domain containing 2B)
- FAM241A (family with sequence similarity 241 member A)
- DGKI (diacylglycerol kinase iota)
- FCHSD2 (FCH and double SH3 domains 2)
- FLNA (filamin A)
- DDAH1 (dimethylarginine dimethylaminohydrolase 1)
- HNRNPD (heterogeneous nuclear ribonucleoprotein D)
- TPD52 (tumor protein D52)
- EIF3B (eukaryotic translation initiation factor 3 subunit B)
- RAP1GDS1 (Rap1 GTPase-GDP dissociation stimulator 1)
- SLC7A1 (solute carrier family 7 member 1)
- NDUFAF2 (NADH:ubiquinone oxidoreductase complex assembly factor 2)
- SPRY4 (sprouty RTK signaling antagonist 4)
- OGT (O-linked N-acetylglucosamine (GlcNAc) transferase)
- ASAP2 (ArfGAP with SH3 domain, ankyrin repeat and PH domain 2)
- RNF169 (ring finger protein 169)
- LUC7L2 (LUC7 like 2, pre-mRNA splicing factor)
- NSMAF (neutral sphingomyelinase activation associated factor)
- WDR37 (WD repeat domain 37)

Decreased expression (100):
HSPA5 SEMA3A TTR PABPC1 LPP HSP90AA1 TPT1 GAPDH HSP90B1 NABP1 RAD21 PTMA DIAPH3 HDAC9 RPS8 EIF1 HSP90AB1 ZFAND3 ADAMTS6 RPS3 MYRFL INTS6 RPL30 RPL23 TRIO
RPL34 CANX RPL19 RPS25 SP100 RPS12 RPL31 RPL12 RPS6 PDIA3 HSPD1 GARS1 CALR PHF3 NAP1L1 ERO1A RPS24 MTAP PCNX4 GNAS ARL6IP1 RPS20 PRPF40A FRMD6 MT2A
RPL7 MCTP1 RPS21 MDM2 GPR75-ASB3 CALD1 FNDC3B RPL26 CELF1 RPS15 RPLP0 RPL9 AEBP2 TMSB10 RPS16 RPL37 SLC20A2 ZCCHC7 MSH4 ARID4B DLC1 EIF3E ZC3HAV1 ENO2 EGR1
RIGI RPL32 LCORL SETD5 SBF2 RPLP2 BNC2 SCFD1 RACK1 WNT2B CYP51A1 RPL7A NR6A1 RHOA FTL NRF1 ZBTB20 PAN3 NUP58 RPL5 RPL37A DENND1A RPL11 ARPC2 WAC
